Organism: Homo sapiens
Source: Harmonizome dataset LINCS L1000 CMAP Chemical Perturbation Consensus Signatures
Set type: small molecule perturbation
Association: gene-small molecule associations by differential expression of gene following small molecule perturbation
Measurement: gene expression by L1000 assay

Increased expression (348):
PEPD, CABIN1, TFAP2B, RFNG, PTPRK, DNMT3L, LTB4R, DPEP2, PHKA1, GALNT8, EPHB4, XPNPEP3, SEC14L2, LPAR2, SPI1, CENPBD2P, UBQLN4, PROX1, AHDC1, OR10C1, CACNA2D1, COL19A1, GGT1, CAV2, RPS6KA6,
TAS2R3, FGF14, COQ8B, PAX7, ANG, KCNE1, OR3A1, ENG, PRR11, TRABD, KIRREL1, SMARCB1, MCHR1, UTF1, ATAD5, HSF4, PLEKHO1, KRT35, CD44, USP27X, CDON, ATP8B1, SNRPN, SNCB, RORC,
TP53AIP1, AGFG2, PRKCE, SEMG1, TLX3, FOXI1, ZP2, MCAT, TCP10L3, F12, PPFIA4, OPCML, AKR7A3, OGDH, GS1-600G8.3, CRYGA, TNPO1, ARNT2, OPRM1, RHBDL1, CACNG2, GLOD4, EPHB1, SPHK1, RHBG,
GTF2H3, H4C7, SNRPD3, GUSBP3, SORCS3, BET1L, SMG1, CRYBA1, SIM2, RPE65, DGKQ, ARSJ, GRIN2C, GNG13, CALML5, TLR6, PDC, CFP, IRX4, NPC1L1, GNMT, SCN2A, SH3TC1, WLS, XRCC2,
MTTP, TRPM8, ZNF343, CLDN18, GGTLC1, ZGPAT, CUX2, FCN2, ARRB2, KDM6B, AZGP1, OR10J1, FAM76A, GRIK3, FAM169A, ALX4, WNT1, ACOT11, PGK1, GTF2H2B, ST8SIA2, PGPEP1, ZNF669, LRRC37A3, MEGF6,
GRTP1, SEC14L4, ADGRE2, PCGF1, LRTM1, MATCAP2, RRP7A, ZNF471, TMEM147-AS1, HK3, GNG4, POU4F3, TGFB1, PLEKHH3, H2AP, CTAGE11P, OCM2, TMC5, SERHL2, GKN1, MAGIX, KRT85, PDE11A, NXPH4, SSX2IP,
POLR1B, ADAM11, DUS2, RUSF1, CIAO3, TAF7L, SLC27A5, DUSP21, CETP, ABCB8, TAF1B, KCNIP1, TFAP2A, PTGS2, ROGDI, AFF3, MFSD11, HBB, TKFC, ITGA5, MYO9B, ZNF721, FLCN, MLN, SLC6A7,
MZF1, CACNB4, LAMB4, KHK, FKBP8, RGS17, IFNA2, TMEM63A, ASGR2, DOT1L, CACNB1, ZNF611, NFE2, HIP1R, ORAI2, NRN1, CA5A, PTHLH, PLEKHA2, SLC11A1, REX1BD, GRID2, APOBR, ZNF573, DCAF16,
CA9, RIN3, P2RX6, KCNJ3, TLE5, CSNK1D, PMM2, GPC5, NEUROG2, PRMT8, TES, EFHD2, VPS37B, TSPAN2, GPR31, ADGRL1, OMP, TM4SF5, SPTB, HOXB8, CEND1, ZDHHC8BP, PON1, RGS4, SMAD5-AS1,
PPP2R5B, SPMAP2, TBX1, PIN4, DRC4, CHRND, PON3, RBFOX2, KRT33A, HOMER3, CACNG1, HPR, ZNF500, KCTD15, FKBP1A, EN1, KCNC1, PRKG1, CNNM1, CA5BP1, GMIP, AVPR1A, SMG7-AS1, REG1A, CPNE6,
CAMK4, HAPLN1, EYA4, B3GALT1, TAF1C, ABO, PES1, CYP4F2, ANXA10, SIKE1, TAF1, ADGRB2, DDT, CDADC1, VASH2, PLA2G5, OAZ3, PCDHGA1, SLC16A10, GAS2L1, TRMU, YWHAE, SLC12A5, C8G, IL17RC,
H2AC18, BCO1, GRAMD1B, JPH3, SGSM3, TRIM45, CD28, MAPK8IP3, PODNL1, GRIA1, MMP20, HGS, ANAPC2, HAUS2, NBEAL2, WNT16, HS3ST3B1, OSBP2, AFAP1, TESK1, SH2B1, C17orf75, ABHD17A, BFSP2, KRT32,
RDH16, EFCC1, CRYBB1, GRK2, ANGPT2, IQSEC2, GLRA1, TGM4, UBTF, PCDHGA3, ZNF160, LHX2, ADAM15, CRB1, TXNL4B, DOP1B, PITPNB, CATSPERG, MUSK, TMEM51, PAGE1, ZFP37, GCKR, DGKZ, SEZ6L,
BLVRB, PRR15L, HABP2, SCN8A, FAM120C, ATP4A, BAALC, KPNA1, AZGP1P1, SCRT1, ELOA2, TBC1D8, VAC14, KCNC4, PTMS, CDH7, TFR2, CD52, BCAS4, GABRB2, RIC3, HTR1B, ERN1

Decreased expression (174):
ARHGAP1, POLA1, SOHLH2, MALT1, P2RY14, PITRM1, TAP2, MAN2B2, AIFM1, PLEK, HEY2, CCN3, WIPI1, PPT2, EGFL6, CDC16, FOXO1, CLDN10, PRDX6, KIF13B, RDH8, OSBPL9, SEPTIN11, CLDN16, CFAP70,
SLAMF8, CH25H, GUCY1A2, ZFYVE26, KHDRBS1, OLFML2B, CHD7, HERC1, ATF7IP2, SLC39A8, DHX57, ABCC4, CLDN1, PIK3CG, ASAH1, KIF1B, H2BC12, PGR, ZCCHC24, PTGS1, C3, IQCC, BACH2, SEC11A, SELP,
ARAP2, PIP4K2A, SLC30A9, BHLHE41, KIF2A, SATB2, VWA8, MTCH1, ZNF592, CARD8, MBOAT2, SFRP4, IRF4, MEOX1, NUDT4, FASLG, PHKB, TMEM258, NRDC, PAAF1, PLAGL2, ALDH18A1, MAPRE1, SAMD9, SIK2,
APOL2, TBX19, LRRK1, ATXN7, MPPE1, ZBTB39, RBBP7, HECTD4, SRPRA, NEO1, ATM, COL14A1, CD70, YOD1, PZP, RBM19, PLCE1, MYCL, ANAPC5, PDZD8, SAXO6, OSBP, DTX4, GIMAP4, BTN3A2,
ECPAS, SLC7A8, PURA, MAVS, KMT5B, THTPA, LMCD1, C8orf44, NSD2, UBL3, TAP1, R3HDM1, CHRNA10, ARHGAP15, ANKS1A, TFG, NDUFS3, RPL7, BAMBI, SASH1, ATP6V0A2, SLC9A6, ZNF304, MYOF, PTGER4,
ADAMTSL3, DEFB1, SYNE3, DYRK2, HERC2, BBS1, NOX5, CAPN3, CELF2, CCNG1, DAG1, PIK3CD, PPA1, IL18R1, LRBA, ADRA2A, CYFIP1, PAX8, IDO1, ERAP2, RAB20, EPM2A, NKTR, COPS2, PLXNC1,
MSL3, ATP2B4, FBXO46, PSME1, CDH6, PHTF1, EPOR, UNC119B, CMAS, TTC27, SLAMF7, KAT7, KIFAP3, EXOC2, FAM111A, ALX1, MFF, HSD17B12, MTHFSD, FBXL4, ZEB2, TRAFD1, HEG1, RPL29

Gene list: BRD-K12665145
